Organism: Homo sapiens
Source: Enrichr library LINCS L1000 Chem Pert
Set type: genes differentially expressed after treatment with a drug or compound
Resource: https://clue.io/

Up-regulated or higher (98):
- ACKR4 (atypical chemokine receptor 4)
- ACOX1 (acyl-CoA oxidase 1)
- ADARB2 (adenosine deaminase RNA specific B2 (inactive))
- AFP (alpha fetoprotein)
- AGPAT5 (1-acylglycerol-3-phosphate O-acyltransferase 5)
- AHCYL2 (adenosylhomocysteinase like 2)
- AKR7A2 (aldo-keto reductase family 7 member A2)
- ANXA2P1 (annexin A2 pseudogene 1)
- ANXA2P2 (annexin A2 pseudogene 2)
- APMAP (adipocyte plasma membrane associated protein)
- APOBEC3A (apolipoprotein B mRNA editing enzyme catalytic subunit 3A)
- ASCL1 (achaete-scute family bHLH transcription factor 1)
- ASPN (asporin)
- ATP6V0E1 (ATPase H+ transporting V0 subunit e1)
- ATXN2L (ataxin 2 like)
- BCAN (brevican)
- BSPRY (B-box and SPRY domain containing)
- BTF3P11 (basic transcription factor 3 pseudogene 11)
- CCDC25 (coiled-coil domain containing 25)
- CDC14A (cell division cycle 14A)
- CDC14B (cell division cycle 14B)
- CENPC (centromere protein C)
- CENPQ (centromere protein Q)
- CFAP69 (cilia and flagella associated protein 69)
- CHCHD7 (coiled-coil-helix-coiled-coil-helix domain containing 7)
- CNPY2 (canopy FGF signaling regulator 2)
- CUL5 (cullin 5)
- CYP1A2 (cytochrome P450 family 1 subfamily A member 2)
- DGCR6L (DiGeorge syndrome critical region gene 6 like)
- DGUOK (deoxyguanosine kinase)
- DICER1 (dicer 1, ribonuclease III)
- DIO3 (iodothyronine deiodinase 3)
- DPM2 (dolichyl-phosphate mannosyltransferase subunit 2, regulatory)
- DTL (denticleless E3 ubiquitin protein ligase adapter)
- DTNA (dystrobrevin alpha)
- DVL1 (dishevelled segment polarity protein 1)
- EI24 (EI24 autophagy associated transmembrane protein)
- EML3 (EMAP like 3)
- ENPP1 (ectonucleotide pyrophosphatase/phosphodiesterase 1)
- FBXO24 (F-box protein 24)
- FFAR2 (free fatty acid receptor 2)
- FMO5 (flavin containing dimethylaniline monoxygenase 5)
- FRY (FRY microtubule binding protein)
- GNG5 (G protein subunit gamma 5)
- GRM7 (glutamate metabotropic receptor 7)
- HAVCR1 (hepatitis A virus cellular receptor 1)
- HLA-DRA (major histocompatibility complex, class II, DR alpha)
- HSP90B1 (heat shock protein 90 beta family member 1)
- HSPH1 (heat shock protein family H (Hsp110) member 1)
- IDUA (alpha-L-iduronidase)
- IGHM (immunoglobulin heavy constant mu)
- IL16 (interleukin 16)
- INF2 (inverted formin 2)
- ING1 (inhibitor of growth family member 1)
- KCNK5 (potassium two pore domain channel subfamily K member 5)
- KLHL26 (kelch like family member 26)
- LMO4 (LIM domain only 4)
- LSM14A (LSM14A mRNA processing body assembly factor)
- MAP2K2 (mitogen-activated protein kinase kinase 2)
- MARS1 (methionyl-tRNA synthetase 1)
- MEIS3P1 (Meis homeobox 3 pseudogene 1)
- MELK (maternal embryonic leucine zipper kinase)
- MNAT1 (MNAT1 component of CDK activating kinase)
- MOG (myelin oligodendrocyte glycoprotein)
- MTMR7 (myotubularin related protein 7)
- NBR1 (NBR1 autophagy cargo receptor)
- NCR3 (natural cytotoxicity triggering receptor 3)
- NOL3 (nucleolar protein 3)
- NPRL3 (NPR3 like, GATOR1 complex subunit)
- NPY (neuropeptide Y)
- NPY6RP (neuropeptide Y receptor Y6, pseudogene)
- NREP (neuronal regeneration related protein)
- P2RY13 (purinergic receptor P2Y13)
- PKLR (pyruvate kinase L/R)
- PMS2P5 (PMS1 homolog 2, mismatch repair system component pseudogene 5)
- PPP1R14D (protein phosphatase 1 regulatory inhibitor subunit 14D)
- PTGDR (prostaglandin D2 receptor)
- RASGRF1 (Ras protein specific guanine nucleotide releasing factor 1)
- RBPMS (RNA binding protein, mRNA processing factor)
- RTN3 (reticulon 3)
- SEC23A (SEC23 homolog A, COPII component)
- STIMATE (STIM activating enhancer)
- TAOK2 (TAO kinase 2)
- TBX10 (T-box transcription factor 10)
- TCF12 (transcription factor 12)
- TM4SF1 (transmembrane 4 L six family member 1)
- TMEM230 (transmembrane protein 230)
- TPI1 (triosephosphate isomerase 1)
- VCAM1 (vascular cell adhesion molecule 1)
- ZNF586 (zinc finger protein 586)
- ZNF783 (zinc finger protein 783)
- ZNF787 (zinc finger protein 787)
- ZNF79 (zinc finger protein 79)
- ZNF821 (zinc finger protein 821)
- ZNF83 (zinc finger protein 83)
- ZNHIT2 (zinc finger HIT-type containing 2)
- ZNHIT3 (zinc finger HIT-type containing 3)
- ZNHIT6 (zinc finger HIT-type containing 6)

Down-regulated or lower (125):
CIZ1, DUSP3, AKR1B1, SH3BP5, TRAM2, ATP2C1, COX5B, EED, GMIP, RAB27A, FAM149B1, ANO10, PTPRC, BACH1, EIF2B3, EFCAB14, AMBRA1, MAPKAPK5, PROS1, ADGRE3, CDC16, RAB31, CDC42EP3, FGFR1, HSD17B11,
ACTG1, ABHD2, H2AC8, ALOX12, NENF, BCL2, HOMER2, JMJD6, ARHGAP35, CARMIL1, BNC2, DKK3, NALF1, CNPPD1, DCAKD, GLP2R, IKBKE, ALOX12B, SACK1E, ITM2B, HEBP1, ASGR2, NUBP2, GPR22, CDC27,
ESYT1, ADAM17, BHLHE40, HES1, CA4, PHKB, XBP1, HFE, GPX7, HNRNPAB, HOXC4, BCL6, ATF4, BRAP, TGFBR2, HDAC6, FTCD, H2AC6, CRNN, EIF4EBP1, CD36, FH, GUCY1A2, CYP3A43, HAL,
AGL, FAM50A, BTC, NR3C2, FOLH1, CNOT4, APOA1, DACH1, EGFR, PXN, LAGE3, PAPPA2, CCR9, EPHA3, ATP6V0C, KDELR2, CDCP1, UTP25, CD3E, H2AC4, MRM2, ZC2HC1C, ASTN1, FAM153A, CASK,
WIPF2, KHDC4, CDC40, KIF14, ASNS, AP1M2, ESS2, RNH1, ARHGAP26, GABRG2, ATP6V1D, FOXG1, ARL3, COL10A1, AQP1, DEGS1, ARL1, APOE, GIP, HEMK1, PPP1R13B, RPS6KA1, CIAO3, LSR, DOC2B

Gene set: CPC003 HCC515 24H-cct 018159-10.0
